RAB40C
Homo sapiens, CM4AI KOLF21J CRISPRi Gene Perturbation Atlas, Harmonizome

Up-regulated genes (240):
SLC25A34, AMTN, HCRT, SIX3, PRPF19, SIX1, FIBIN, OXT, OTOA, SHISA7, PCDH8, TRAPPC13, SYNE3, DYNLT4, SLC30A10, POU5F2, FOXP3, TIGD3, SDS, CFAP97D1, SNAPIN, OBSCN, MISP, GPR50, TMEM86B,
ZSCAN18, BCL11B, MORC1, SLC17A3, GRIA2, TAL2, TAF7, KCNA1, MESP1, PLOD2, ALG10B, MARCOL, VTN, CD5, CCL25, ZNF449, RFPL2, SH3TC1, SSTR5, CALHM1, FCGR2A, CLDN4, ONECUT2, XAF1, LRRC37B,
HMOX2, ARL13A, HES2, B3GNT8, ETV3L, ABCB11, DLX4, KCNJ9, ASMTL, TMEM45B, KCNK9, PDCD2, VCX3B, KCNG2, CTTN, PSCA, ACAD9, PSME3, HLA-DQA2, AGAP5, TRPC3, LY6H, SFT2D1, NOTO, CASP4,
ACOT2, CCDC184, STK26, ITPKA, HDLBP, H4C15, CLEC4C, MARCHF7, MAMLD1, SPEGNB, ZBTB35, VPS13A, FGFBP1, SMPD1, MRPL40, HRG, ITGB2, TCAF2, NOBOX, CPSF3, SPANXD, TBXT, METTL21C, HNF1A, COPZ2,
ADGRA1, LIPJ, CCDC25, ATOH1, CNTF, NDP, TRAPPC10, SLC9C2, SIGLEC9, BSND, KCNA2, MTTP, ACKR4, P2RX6, OR10A2, IL17B, CREBBP, MBOAT4, SLFN13, SBSN, PCDHAC2, SLC17A8, SLC9A3, FSHR, UPK3B,
DLX3, CD48, RPL3L, TRAPPC3L, UBE2B, ALPG, TMEM81, SKOR2, MST1, FNDC8, SMYD1, MAS1, ANXA1, CRYGC, SRC, PIK3R6, MYH6, TSKS, OR13A1, ERMN, KIAA1755, OTX2, FAM9B, DNAI7, KIFC1,
PNPO, CCR6, PGR, GOLGA8N, LUC7L, CYP21A2, SPATA22, XRCC1, HTR3B, MGAT2, SPATA3, ADAMTSL5, FGL2, SLC6A18, TMEM263, CXorf58, KCNK3, PHYHIPL, KCNK16, TRIM7, SOX30, TLE2, LPAR5, SOSTDC1, EPX,
GRK1, ACTG1, MB, TMEM132E, NPIPB8, C1QC, HCFC1R1, MRLN, LPO, TM6SF1, CYP26C1, TEKT5, FAM25G, SPATA7, LY6L, UGT2A1, CLDN5, ALLC, ANKRD40CL, ZFYVE19, WEE2, CPA2, GARIN5B, TMEM176A, CAGE1,
CLNK, RLBP1, NAT2, PF4V1, SHOX2, HIGD2B, CHIC2, MYEOV, APOA1, PLAAT4, DIABLO, F2RL2, ARRDC2, C11orf97, MYPN, NRN1, LY6G6C, ZP2, ZNF337, CCDC9B, ABCC11, UBA7, SPMIP7, ZNF19, MPL,
ZNF44, PPP1R3A, NAT16, AGR2, SLC34A3, SPG7, ANXA2R, SLC24A4, RMDN3, MUC1, TMPRSS6, CST11, TRAF3IP3, ENG, TAF6L
